Organism: Mus musculus
Source: Enrichr library SysMyo Muscle Gene Sets
Set type: genes differentially expressed in disease samples or models against controls
Resource: http://sys-myo.rhcloud.com/

Down-regulated or lower (165):
2010204K13Rik, 2610035D17Rik, 4930481A15Rik, 4930512H18Rik, Aamdc, Abhd6, Abhd8, Ackr3, Aebp1, Ahnak2, AI661453, Aif1l, Aldh1b1, Anxa8, Aplp1, Appl2, Arhgef26, Armcx1, Armcx4, Arrb1, Bnc1, Bambi, BC022687, Bex1, Bmp5,
Ca2, Calcb, Camk1d, Ccn4, Cdon, Cers6, Chrdl1, Cib2, Cited4, Cklf, Ckmt1, Cldn15, Cldn23, Cnn1, Cpne5, Cracdl, Crip1, Crlf3, Cyria, Dhrs7, Dkk3, Dmkn, Doc2g, Dock9, Dsg2,
Efemp1, Efna1, Efnb3, Eif5, Elovl5, Epb41, Fam107b, Fam110c, Fam98a, Fkbp11, Flrt1, Fmod, Fras1, Frat2, Fxyd3, Gadl1, Gga2, Gltp, Gnao1, Gng13, Golm1, Gucy1a1, Igfbp5, Igfbp6, Igfbpl1,
Ildr2, Irag1, Jtb, Kcnc2, Kctd8, Kif6, Klf10, Klk8, Krt18, Krt19, Krt7, Krt8, Lmntd1, Lratd1, Lrrn4, Lrp2, Maged1, Msln, Myo7a, Ndc1, Nkain4, Ntsr2, Nudt4, Nudt8, Olfm1,
Ovgp1, Pacrg, Pals1, Pde9a, Pdk3, Pdlim4, Pdpn, Pla2g7, Plcxd2, Ppp4r2, Ptprf, Pum3, Pxdc1, Radil, Rarres1, Rarres2, Rbm19, Rbm28, Rhpn2, Rimkla, Rnf141, Ror2, Rpp25, Rps6ka6, Rrad,
Rspo1, Sds, Scd2, Scel, Scrn1, Selenos, Serpina1c, Serpine2, Slc23a3, Slc24a4, Slc38a4, Slc39a8, Slc47a1, Slc7a7, Slco1a4, Slurp1, Smarcd3, Stk26, Sulf1, Synm, Tekt4, Tmtc1, Tmx4, Tnfrsf19, Tpm2,
Trim12a, Trim34a, Tspan6, Unc45b, Upk1b, Upk3b, Uso1, Usp53, Vdr, Wasf1, Ypel2, Zc3hav1l, Zfp260, Zfp521, Zfp943

Set: MGS1196 Murine age2mo heart atria COUP TFII KO v control GSE46496
Study: GSE46496
